Organism: Rattus norvegicus
Source: Enrichr library DrugMatrix
Set type: genes differentially expressed in rat or human cells and tissues after a compound
Resource: https://ntp.niehs.nih.gov/drugmatrix/

Up-regulated or higher (310):
Tgoln2 C9 Rbis Acaa2 Ghdc Ppa1 Tmt1a Asic3 Mrpl30 Prpsap2 Pabir1 Snrpel1 RGD1561181 Papss1 Rps20 Fmc1 Rps17 Sparc Inhbe Slco2b1 Lias Sds Emc2 Ube2l6 Sub1
Mgst1 Adhfe1 Uox Prodh1 Immt Acsl3 Ftcd Trap1 Acox2 Puf60 Ccng1 Pgam1 Pnpt1 Vps33b St3gal6 Higd2a Katnbl1 Depp1 Samm50 Vps51 Ndufv2 Rpl39 Tm9sf2 Ifrd1 Serpini2
Cela1 Gnmt Eif2s1 Gsta3 Map2k5 Hadhb F10 Pmpca Cdkn1a Il6r Cidea Dusp11 Mcee Mgat3 Cpt1a Nfe2l2 Ndufs7 Slc37a4 G6pc1 Ndufb11 Alpk3 Sdc2 Degs1 Rcl1 Aifm1
Ndufa3 Sdhb Slc38a4 Pfkfb1 Acat1 Atf3 Msrb1 Decr1 Cox19 Mrps7 Prdx1 Mrpl41 Cyp2a2 Fads2 Cyp51 Cox14 Srd5a1 Ppp4r3a Plau Ddhd1 Sar1b Adss2 Tprg1l Ivd Churc1
Cox5a Zfp354a Polr2i Hprt1 Gnpnat1 Grhpr Apoa5 Ammecr1l Psmb3 Tst Fbxo9 Mrps5 Gbe1 S100b Washc3 Enc1 Ndufa10l1 Bri3 Hspe1 Slc22a18 Naxd Urah Hnrnpm Fabp1 Perp
Tmem183a Ibsp Ethe1 Lage3 Mrps24 Usp2 Mat1a Psmb7 Pemt Rpl32 Ctsh Eif3h Psma2 Sqor Pold4 Psme2 Yipf1 Cyp3a23-3a1 Comtd1 Rab11a Rnls Aig1 Gchfr Clu Erlin1
Pck1 Cr1l Lamp1 Clpp Acadl Rpl18 Glyatl2 Mrpl16 Vps29 Grm7 Tpt1 Asxl1 Pgap6 C5h1orf50 Sult1e1 Btf3 Dus1l Mrps11 Sod2 Cyp2e1 Wfdc2 Cdh1 Park7 Hsd17b10 Adora3
Faap24 Alas1 Jun Dnajb9 Cfap126 Rpl23 Baat Capn15 B3gnt7 Ca3 Apoc1 Prodh2 Ndufb5 Pld2 Mmp2 Acly Atp5f1c Rarres2 Clpx Pbld1 Hacl1 Mrpl53 Acadvl Pdlim1 Ndufa5
Gsta2 Herpud1 Acadm Slc10a1 Dapk1 Nit1 Ehhadh Nipsnap1 Mtch2 Cox7a2l Rrp7a Uqcc2 Tat Tbca Aadac Yrdc Acsl4 Hadh Adh1c Kcna2 Isca2 Zfp36l1 Btg2 Mobp Pkd2
Crot Txn1 Atp5mc3 Mtarc2 Mfsd2a Cyp2c22 Serpina10 Adra2b Psmb2 Cstb Vnn1 Tnfrsf11b Dhrs1 Tmem14c Pdcd6ip Nme1 LOC120101643 Dusp2 Tsc22d3 Abcb11 Fabp7 Rps15 Cisd1 Cdo1 Prkd3
Me1 Osbpl9 Cmbl Zfand6 Rps11 Sod1 Luc7l2 Bag3 Cyp3a18 Ppp1ca Pxmp2 Banf1 Aldh3a2 Ugdh Cox7b Adtrp Grpel1 UGT1A6 Bckdhb Fbp1 Tnf Usp3 Ciao2a Furin Hmga2
Atp5f1a Psma4 Timm8a1 Cyp2j3 Cd3d Srek1ip1 Pcca Orm1 Pxmp4 Egfr Tmem126a Acaa1b Arhgef7 Spcs3 Nrep Pah Nudt7 CES5 Cyb5a Acox1 Xirp1 Alad Scn4a Naxe Gfm1
Ndufb8 Esd Mgmt Avpr1a Rai14 Cyp17a1 Tacr1 Amfr Rpl6 Mrpl32

Down-regulated or lower (290):
Abcb6, Abcc6, Abhd14b, Abi1, Acad8, Acads, Acsl1, Acsl5, Acss2, Acy1, Adipor2, Agpat2, Agt, Ahcy, Akr1c14, Akr1d1, Akr7a3, Alb, Amacr, Ang, Anp32a, Anpep, Aox1, Ap2m1, Apcs,
Apoa1, Apoa2, Apoe, Arap1, Arhgef19, Asgr1, Atp5mc1, Azgp1, Babam2, Bnip3l, C13h1orf115, C1qa, C1qb, C1qc, C2, C3, C4bpa, C4bpb, Calm2, Canx, Cavin3, Cbs, Ccdc47, Ccl6, Cd14,
Cd302, Cd63, Cd74, Cdh17, Cebpa, Ces1c, Cfi, Cldn3, Clec4f, Clta, Col18a1, Col4a1, Comt, Cops9, Copz1, Cp, Csad, Csrp1, Cth, Ctsc, Ctsd, Ctss, Cxcl12, Cxxc5, Cycs,
Cyp1a2, Cyp2c11, Cyp2c6, Cyp2f4, Cyp4f6, Cyp7a1, Dcxr, Dgat2, Dio1, Dmgdh, Dnajc3, Dnajc9, Dstn, Echs1, Ei24, Eif5, Emc3, Ephx1, Ephx2, Etfb, Fads1, Fah, Fam111a, Fcna, Fetub,
Fgb, Fth1, G0s2, Gamt, Gc, Gckr, Gclm, Gdi2, Gjb1, Glod5, Glul, Gstm1, Gstt3, H1f0, Haao, Hand1, Hao2, Hmgcr, Hmgcs1, Hmgn1, Hnrnpa1, Hnrnpf, Hoga1, Hp, Hrg,
Hsd3b7, Hspa5, Hspa8, Icam1, Idi1, Il1rap, Insig2, Isyna1, Itih3, Itih4, Khk, Pnp, Kynu, Lamp2, Laptm4b, Lcat, Ldha, Ldhal1, Lman1, LOC100125365, LOC120102456, LOC302085, Ltbp4, Mal2, Maob,
Mbl1, Mdh2, Mgat4b, Mif, Mogs, Mpc1, Mpnd, Mpst, Mrps14, Msmo1, Mvd, Napa, Ninj1, Nlgn2, Nme3, Npc2, Nqo1, Nrbp2, Nsdhl, Oaf, Osgin1, Oxa1l, P2ry2, P4hb, Pacc1,
Papss2, Pccb, Pcyt2, Pdia3, Pdia4, Pecr, Pgk1, Pgls, Pgrmc1, Phb2, Phlda3, Pigr, Plbd2, Plg, Plin3, Plpp3, Pmvk, Pon1, Pon2, Pop5, Popdc2, Ppif, Proc, Prph, Psma1,
Psmc1, Psme1, Pts, Pttg1ip, Rack1, Rad23b, Raly, Rbp1, Rcbtb2, Rdh5, Reep6, Retsat, Rida, Rpl10, Rpl10a, Rpl12, Rpl29, Rps19, Rps6, Rps8, Rpsa, RT1-Da, Scarb1, Scp2, Sdf2l1,
Sec11c, Sec22b, Secisbp2l, Selenbp1, Selenof, Selenop, Selenow, Sephs2, Serf2, Serpina11, Serpina3m, Serpina3n, Sert1, Shfl, Sigmar1, Slc16a1, Slc22a1, Slc25a10, Slc25a3, Slc25a30, Slc2a2, Slc38a3, Slc46a1, Slc6a13, Smco4,
Smpd1, Son, Spp2, Srsf5, Ssna1, Ssr2, Stac3, Stmn1, Stt3b, Sult1a1, Sult2a1, Tagln2, Tars1, Tcp1, Tfrc, Timm10, Timm13, Tle5, Tm4sf4, Tmbim6, Tmed2, Tmed7, Tmed9, Tmem176a, Tmem97,
Tmub1, Trir, Tsc22d1, Tspan12, Tspan31, Ttn, Txndc15, Tyrobp, Ugp2, Ugt2b15, Uqcrh, Use1, Vtn, Ybx3, Zfp260

Gene list: Clofibrate-130 mg/kg in Corn Oil-Rat-Liver-3d
